Mapping Allelome Tissue-Specific Allelic GSE75957 33
Mus musculus, Enrichr library RNAseq Automatic GEO Signatures Mouse

Study: GSE75957
Set type: genes differentially expressed between conditions of a GEO RNA-seq study

Up-regulated or higher (250):
Abca8a Abcc9 AC152063.15 Aco2 Acsl1 Acta1 Actn2 Agl Ahnak Ak1 Akap6 Aldoa Alpk3 Amotl1 Angptl2 Ank2 Antxr1 Anxa6 Armcx3 Art3 Asb2 Aspn Atp1a2 Atp2a1 Atp5mj
Atp5mk AW551984 Bcam Bin1 Cacna1s Cacna2d1 Camk2b Cap2 Capn6 Cask Casq1 Cav1 Cavin4 Ccdc107 Ccdc80 Cd24a Cd44 Cdh13 Celf2 Cfl2 Cmya5 Col12a1 Col14a1 Col15a1 Col3a1
Col5a2 Col5a3 Col6a1 Col6a2 Col8a1 Coq8a Cox7a1 Cox7b Creb5 Dcn Deptor Des Dmd Dmkn Dmpk Dpysl2 Dsp Ehbp1l1 Emp1 Eno3 Evpl Fat4 Fbn1 Fbn2 Fem1a
Fhl1 Flnc Fras1 Frem2 Fry Fstl1 Fyco1 Gas6 Gas7 Gask1b Gatm Gja1 Gm10053 Gm21769 Gm42669 Golim4 Gpam H1f2 Hacd1 Hmcn1 Hmcn2 Ide Idh3a Igdcc4 Igfbp5
Igsf1 Igsf10 Inpp4b Irf6 Irs1 Itih5 Kansl1l Kif1b Klhl41 Krt14 Krt23 Krt6a Krt78 Lama2 Ldb3 Ldlrad3 Lhfpl2 Limch1 Lmo7 Lpl Lrp4 Lrrc39 Ltbp1 Ltbp4 Lynx1
Map3k20 Matn2 Mbnl1 Mef2c Mfap3l Mllt3 Mmp2 Mpdz Msi2 mt-Atp8 mt-Co1 mt-Co3 mt-Nd2 mt-Nd3 mt-Nd5 mt-Nd6 Mtrnr2l7 Myh1 Myh8 Mylpf Myom1 Myom2 Myom3 Mypn Nbea
Ncapd2 Ndrg2 Ndufb5 Neb Nebl Neo1 Nexn Nf1 Nfia Nfib Nipsnap2 Nnt Nrap Nrep Ntrk2 Pam Pbx1 Pde4dip Pdha1 Perp Pfkm Pgam2 Phtf2 Pitpnc1 Pkia
Plxdc2 Postn Ppm1l Ppp1r12b Prkaa2 Prkaca Prrx1 Ptbp2 Pygm Rbms3 Reep1 Retreg1 Rev3l Rhobtb3 Rhoq Rnf217 Rtl1 Rtn2 Ryr1 S100a14 Sacs Schip1 Sema3c Sgcb Slc12a2
Slc25a12 Slc25a4 Smpx Smtnl2 Sorbs2 Sox6 Sptb Sptbn2 Srl Sspn Stag2 Sucla2 Svil Syne1 Syne2 Synpo2 Tceal7 Tcf4 Tchh Tet2 Thbs2 Thbs3 Tln2 Tm6sf1 Tmem38a
Tmem65 Tmod1 Tmod2 Tmtc1 Tnni2 Tnnt3 Tnrc6b Tnxb Tpi1 Tpm1 Tpm2 Traf5 Trim2 Trps1 Ttn Tuba4a Uqcr11 Usp13 Usp28 Vim Vps13d Wls Zbtb20 Zeb2 Zfp266

Down-regulated or lower (250):
Aamp, Abcb1b, Aco1, Actg1, Actn4, Actr3, Adcy7, Adgrf5, Adgrg1, Adgrg6, Afap1l2, Alpl, Amot, Ankrd13a, Ankrd33b, Anp32b, Anxa2, Anxa4, Anxa5, Ap2a2, Aplp2, Aprt, Arf2, Arhgap23, Arhgdia,
Arhgef1, Arhgef6, Arl6ip1, Arpc1b, Arpc2, Atp11a, Atp1a1, Atp6v0c, Atxn10, Bahd1, Basp1, Baz2a, Bbx, Bcap31, Bcar1, Bcar3, Brd3, Brpf3, Bsg, Btg2, C2cd2, Cald1, Calr, Cd164, Cd9,
Cdh3, Cdh5, Cds1, Clip2, Cmtm4, Creb3, Ctdspl, Ctnna1, Ctr9, Ctsa, Cul4b, Cyb5r3, Ddr1, Dhcr24, Dlg5, Dlgap4, Dnaja1, Dock5, Dsg2, E2f8, Ehd1, Eif1a, Epas1, Eps8l2, Erlin2,
Ero1a, Esam, Ets2, Exoc3l4, Ezr, Fam120a, Fbxl19, Fbxo21, Fkbp1a, Flnb, Ftl1-ps1, Gigyf2, Git2, Gjb2, Glmp, Gm13340, Gm2a, Gm8797, Gnb1, Gpr137b, Gprc5c, Hba-a1, Hbb-bs, Hbb-bt, Helz,
Hic2, Hmgn2, Hmgn5, Hnrnpa2b1, Hsd17b11, Hsd17b2, Hsd17b4, Hsp90aa1, Inf2, Iqsec1, Itga3, Itga5, Jade1, Jade3, Kat7, Kazn, Kdm1b, Khnyn, Kit, Kmt5a, Krt18, Krt8, Las1l, Lasp1, Ldhb,
Lepr, Lgals3, Lgals9, Lima1, Llgl2, Lzts2, Maged1, Maoa, Map4k4, Mapre2, Marcksl1, Mbnl3, Mfge8, Mgat4b, Morc4, Psap, Mtmr4, Mvp, Myh9, Myo1b, Myo1c, N4bp2, Nabp1, Natd1, Ndrg1,
Nectin2, Niban2, Noct, Nucleolin, Oaf, Odc1, Otud5, Pakap, Parp4, Pcbp1, Pde10a, Pdlim1, Peg10, Pex5, Phf13, Phf8, Phlpp2, Pip4k2c, Plbd1, Plekha6, Plekha7, Plekhh1, Plod3, Plvap, Plxnb1,
Podxl, Poldip3, Polg, Prkcsh, Prrc2a, Prss8, Cap1, Ptbp3, Rad23b, Rap2c, Rbbp7, Rbms2, Rflnb, Ripor1, Rlim, Rnf4, Rnf44, Rpl10, Rxra, Rybp, Sdc1, Septin9, Sfi1, Sfmbt2, Shisa5, Sin3b,
Slc13a4, Slc16a1, Slc2a1, Slc30a1, Slc38a1, Slc38a4, Slc38a6, Slc39a14, Slc3a2, Slc40a1, Slc45a4, Slc4a2, Slc6a2, Slc7a1, Slc7a5, Snx3, Snx9, Spen, Src, Stxbp2, Tab2, Tagln2, Tbrg1, Tdrp, Tfap2c,
Tfrc, Tgm2, Tinagl1, Tmbim6, Tmem37, Tnfaip2, Tns3, Tpcn1, Tpm3, Trim25, Uba6, Ubb, Ube2h, Ube2o, Ube2q2, Ube2z, Unc119b, Unc5b, Vasp, Vat1, Wwc2, Zbtb10, Zfp655, Zwint
